DEF8
Homo sapiens, CM4AI KOLF21J CRISPRi Gene Perturbation Atlas, Harmonizome

Up-regulated genes (206):
GBA3, EBNA1BP2, PRSS37, APOH, PLB1, ZNF667, GPR37L1, LBX2, GLRA1, BEX5, ROM1, RERGL, FOXI3, SPATA22, CYP2E1, GHSR, H4C11, NPAP1, TMEM100, MMP13, RNASE6, TNFSF13, TMEM276-ZFTRAF1, TMEM185A, CASP4,
INSL6, GRIK1, TNFSF9, MGMT, GNG10, MTHFD2, SYTL4, EZHIP, KEL, HAO2, DERPC, TMEM176A, MIOX, CITED2, SCRT1, C5orf46, ISM2, GRM7, SLC22A16, TFEC, MUSK, CFAP74, CYP4A22, RBBP8NL, TBC1D28,
FAM234A, ZC3H11B, DND1, RFPL3, NFILZ, H2BC1, RAB35, C13orf46, VSTM1, FBXO47, FNDC1, H3C14, MAEL, HMX3, HHLA1, FAM86B1, HSPB2, EGLN3, PRB3, TOP6BL, CTAGE9, SPX, ARL11, GBX2, PRRT1B,
SCRT2, BPIFB4, OR56B1, SPMIP9, PCDHGA12, UPK3BL2, GMCL2, ABHD4, TCAF2, FATE1, KCNJ1, NAB1, DAPL1, CD1C, MC5R, RUMY1, ATP13A4, WRN, CRIP1, CD82, HRH4, CORO1C, SLC2A9, MGAT4D, GALR3,
EFL1, ERC1, DBH, MORN5, DCLRE1A, CBX4, NUBP1, MC1R, GPR22, HLA-DPB1, HSD11B2, TG, TMIGD2, CYP2A13, BHLHA15, CFAP119, OCA2, GPR62, XPC, ADGRG1, THSD8, AFDN, C22orf15, CREB1, PAX7,
OOSP3, THPO, ADRB3, MAP1LC3C, CTRB1, GRSF1, TNNI1, LHX1, PAIP2B, THEMIS, NUP153, GCM2, DOK2, CELF3, EDN3, PRDM8, TTC24, NGRN, TAS2R46, SPINK4, CCZ1B, GAS2L2, LMX1A, OR9H1, MVK,
RNASEL, NUP35, ZNF595, PAG1, PSG6, LAMA4, P2RY8, MS4A6E, ZSWIM7, RPS17, ZNF202, FBXO39, PRAM1, SIX1, GLYAT, PLCXD2, ERAS, CCN6, GTSF1, OCIAD2, PTCD3, ANGPTL8, INHBC, PCDHA6, EPHX4,
CAPN14, NPIPB8, SLC6A4, CTSW, DIRAS3, SLC39A4, TSSC4, RNF17, RTBDN, TLL2, TARP, SFRP5, IGFL4, GNA14, DRICH1, COL5A1, ANGPTL4, CNN2, CD53, GPHA2, ABCA8, CYP2A6, RNF227, TPTE2, NLRP1,
PRR20G, KLK5, ELP2, PACSIN1, PTH2, SHOX2
